CPC006 HCC515 24H-mln4924-11.1
Homo sapiens, Enrichr library LINCS L1000 Chem Pert

Set type: genes differentially expressed after treatment with a drug or compound
Resource: https://clue.io/

Up-regulated or higher (99):
AASS, ACO2, ACVR1, ADCY2, AKR1B1, AMDHD2, ANGPTL2, ANKRA2, ANXA4, ARHGAP19, ARHGAP22, ARHGEF3, ASB4, ASMTL, ATP2C1, ATP5F1C, BAP1, BCLAF1, BFSP2, BIRC2, BNC2, CACNA1G, CAPZA2, CCDC144A, CCND1,
CCR9, CD40, CDC5L, CDH15, CDHR1, CEP76, CHN2, CPD, CST8, DDX28, DICER1, DYNC1LI1, EDEM3, EED, EIF4E2, ELAVL1, EP300, ERAL1, ERGIC3, FBXL6, FLJ42627, G6PC2, GABRB3, GADD45B, GHR,
GNG5, GRN, GTF2H3, HCFC2, HEBP1, HFE, HLF, HLTF, HMG20B, HNF4A, HNF4G, HNRNPA3, HNRNPAB, HNRNPH2, HSD17B11, HTR5A, ITGB3, ITGB3BP, JPT2, KBTBD2, LARP1, LSM14A, MAP2K5, MPC2, MVB12B,
MYCBP, NKAPD1, NOP16, NRBP1, OGG1, PHGDH, PIK3C3, PLS1, PMM2, PNMA2, POLD4, PPIL2, PROS1, PTK2B, RNMT, SH3BP5, STIMATE, SYNGR3, TANK, TCF12, TOMM70, UBQLN2, ZZEF1, ZZZ3

Down-regulated or lower (91):
- ABCA5 (ATP binding cassette subfamily A member 5)
- ABCA6 (ATP binding cassette subfamily A member 6)
- ABCC6 (ATP binding cassette subfamily C member 6)
- ABCC8 (ATP binding cassette subfamily C member 8)
- ABI2 (abl interactor 2)
- ACADL (acyl-CoA dehydrogenase long chain)
- ACTL7A (actin like 7A)
- ADAMTS2 (ADAM metallopeptidase with thrombospondin type 1 motif 2)
- ADAMTS7 (ADAM metallopeptidase with thrombospondin type 1 motif 7)
- ADO (2-aminoethanethiol dioxygenase)
- AKTIP (AKT interacting protein)
- ALDH6A1 (aldehyde dehydrogenase 6 family member A1)
- ALG12 (ALG12 alpha-1,6-mannosyltransferase)
- AMPD2 (adenosine monophosphate deaminase 2)
- ARHGAP33 (Rho GTPase activating protein 33)
- ARHGDIB (Rho GDP dissociation inhibitor beta)
- ARID5B (AT-rich interaction domain 5B)
- ARL4C (ARF like GTPase 4C)
- ATP6V0A2 (ATPase H+ transporting V0 subunit a2)
- BAD (BCL2 associated agonist of cell death)
- BAIAP3 (BAI1 associated protein 3)
- BCLAF1 (BCL2 associated transcription factor 1)
- BTF3 (basic transcription factor 3)
- BTN3A1 (butyrophilin subfamily 3 member A1)
- CACNA1I (calcium voltage-gated channel subunit alpha1 I)
- CALU (calumenin)
- CCL22 (C-C motif chemokine ligand 22)
- CD27 (CD27 molecule)
- CD36 (CD36 molecule (CD36 blood group))
- CD4 (CD4 molecule)
- CDC14B (cell division cycle 14B)
- CDC42 (cell division cycle 42)
- CLN3 (CLN3 lysosomal/endosomal transmembrane protein, battenin)
- CNOT7 (CCR4-NOT transcription complex subunit 7)
- COL10A1 (collagen type X alpha 1 chain)
- COMMD8 (COMM domain containing 8)
- COMT (catechol-O-methyltransferase)
- COX7A2 (cytochrome c oxidase subunit 7A2)
- COX7B (cytochrome c oxidase subunit 7B)
- CRYZ (crystallin zeta)
- CTAG2 (cancer/testis antigen 2)
- CTRB2 (chymotrypsinogen B2)
- DAXX (death domain associated protein)
- DKC1 (dyskerin pseudouridine synthase 1)
- DNAJB2 (DnaJ heat shock protein family (Hsp40) member B2)
- DUSP22 (dual specificity phosphatase 22)
- EFNA4 (ephrin A4)
- EID1 (EP300 interacting inhibitor of differentiation 1)
- EIF2B3 (eukaryotic translation initiation factor 2B subunit gamma)
- ELAVL1 (ELAV like RNA binding protein 1)
- ELF4 (E74 like ETS transcription factor 4)
- EPRS1 (glutamyl-prolyl-tRNA synthetase 1)
- EVX1 (even-skipped homeobox 1)
- F7 (coagulation factor VII)
- FAM120A (family with sequence similarity 120 member A)
- FERMT2 (FERM domain containing kindlin 2)
- FXYD6 (FXYD domain containing ion transport regulator 6)
- GPR161 (G protein-coupled receptor 161)
- GRB14 (growth factor receptor bound protein 14)
- GRIN1 (glutamate ionotropic receptor NMDA type subunit 1)
- GRM4 (glutamate metabotropic receptor 4)
- GRN (granulin precursor)
- HBB (hemoglobin subunit beta)
- HSD17B6 (hydroxysteroid 17-beta dehydrogenase 6)
- HTR3A (5-hydroxytryptamine receptor 3A)
- HUWE1 (HECT, UBA and WWE domain containing E3 ubiquitin protein ligase 1)
- ID2 (inhibitor of DNA binding 2)
- IKBKB (inhibitor of nuclear factor kappa B kinase subunit beta)
- KYAT3 (kynurenine aminotransferase 3)
- LBP (lipopolysaccharide binding protein)
- LHCGR (luteinizing hormone/choriogonadotropin receptor)
- LINC01565 (long independently transcribed non-coding RNA 1565)
- LRRC41 (leucine rich repeat containing 41)
- NRCAM (neuronal cell adhesion molecule)
- OXCT1 (3-oxoacid CoA-transferase 1)
- PACSIN3 (protein kinase C and casein kinase substrate in neurons 3)
- PAF1 (PAF1 component of Paf1/RNA polymerase II complex)
- PGRMC1 (progesterone receptor membrane component 1)
- PIK3R3 (phosphoinositide-3-kinase regulatory subunit 3)
- PSMB1 (proteasome 20S subunit beta 1)
- PSMG1 (proteasome assembly chaperone 1)
- PXN (paxillin)
- RRN3 (RNA polymerase I transcription factor RRN3)
- SEC61A2 (SEC61 translocon subunit alpha 2)
- SMYD3 (SET and MYND domain containing 3)
- TEAD3 (TEA domain transcription factor 3)
- TLE1 (TLE family member 1, transcriptional corepressor)
- TRAPPC6A (trafficking protein particle complex subunit 6A)
- WDR83OS (WD repeat domain 83 opposite strand)
- XBP1 (X-box binding protein 1)
- ZNF395 (zinc finger protein 395)
